Experiment: IKZF4 KO MOUSE GSE40273 CREEDSID GENE 1061 DOWN
Species: Mus musculus (genes given as human orthologs)
Database: ChEA3 benchmark signatures
Content: genes that go down after a single transcription factor is knocked out, knocked down or overexpressed (GEO study)

Genes (314):
ACTB ACTR2 ACTR3 ADAM19 ADAMTS6 ADAR ADGRE5 ADSS2 AHCYL2 AKAP8 AP2M1 ARF6 ARFGEF1 ARHGAP45 ARHGEF18 ARID1A ARID5B ARL6IP1 ARPC5 ATF7IP ATP2B1 BCL11B BCL2L11 BIRC6 BTLA
CALM2 CALR CAPRIN1 CCND2 CD2AP CD47 CD48 CD96 CDC42 CDC42SE2 CERT1 CHD3 CLINT1 CLK1 CLTC CMTM6 CMTR1 CNOT1 CNOT6L CORO2A COX20 CREBBP CREBRF CRIM1 CRLF3
CSK CTLA4 CXCR4 CYLD CYTH4 CYTIP DCAF7 DDIT4 DDX17 DDX3Y DDX6 DDX60 DENND1C DGKA DHX15 DHX9 DICER1 DNAJC7 DOCK10 DOCK8 DTX3L DYNC1H1 EDEM1 EEF1A1 EEF2
EIF1 EIF4G1 ENO1 EP300 ERBIN ESYT1 ETNK1 ETS1 FERMT3 FOS FRYL FUBP1 FYN GAS5 GATAD2B GBP4 GBP7 GIMAP4 GIMAP7 GLG1 GMFB GPR183 GPR65 GPR83 GSTP1
GVINP1 HECA HECTD1 HELZ HERC1 HERC6 HIPK1 HIVEP2 HNRNPA3 HNRNPU HNRNPUL2 HP1BP3 HSPA5 HUWE1 IDNK IFI35 IFIT1 IFT80 IGFLR1 IKZF2 IKZF4 IL7R INPP4B IQGAP1 IRF7
IRGM ITGA4 ITGB2 ITM2A JAK1 KBTBD11 KLHL24 KMT2A KMT2C KMT2D KRTAP5-4 LDB1 LEPROTL1 LMAN2L LUC7L2 LUC7L3 LY9 MACF1 MAGT1 MALAT1 MARF1 MBD2 MBNL1 MCL1 MCMBP
MED12 MIR142 MIR23B MLXIP MTMR3 MTMR6 MTREX MYB MYC MYCBP2 MYH9 N4BP1 NCOA3 NCOR1 NIPBL NLK NLRC5 NRIP1 NSD1 NSD3 NUP153 NUP160 OGFR OGT PABPC1
PAK2 PAN3 PAPOLA PARP14 PDCD4 PDS5A PFN1 PIK3IP1 PIK3R1 PIP4K2A PITPNC1 PNISR PNRC2 PPP2R5A PPP4R2 PPP6R1 PRKCH PRKCQ PRPF8 PRRC2C PTP4A2 PTPRC PUM2 PYHIN1 RAB27A
RAB5C RAC1 RACK1 RAPGEF6 RB1 RBM39 RBM45 RFC5 RIGI RIPOR2 RNF114 RNF213 RNU12 RNY3 RPL10 RPL12 RPL13A RPL23A RPL31 RPL4 RPL41 RPL6 RPLP0 RPS15A RPS20
RPS21 RPS29 RPS5 RPS6 RPS7 RSBN1L RSRP1 RTP4 SAMD9L SAMHD1 SAR1B SATB1 SBF1 SCARNA17 SDHA SELENOW SERINC3 SERP1 SESN1 SESN3 SF3B1 SFPQ SHISA5 SIDT1 SLC1A5
SLFN5 SMAD4 SMC4 SMC6 SMCHD1 SMG1 SNORA16A SNORA23 SNORA2C SNORA3A SNORD104 SNORD118 SNORD15A SNORD15B SNORD22 SNORD33 SNORD34 SNORD47 SNORD49A SNORD49B SNORD55 SNORD61 SNORD73B SNORD82 SON
SRCAP SRPK1 SRRM2 SRRT SRSF5 SSB STAT1 STAT2 STK4 SYNCRIP TAP1 TASOR TASP1 TBC1D8 TCF20 TES THRAP3 TLN1 TMBIM6 TMEM64 TPT1 TRAM1 TREML2 TRIM14 TRIP12
TRPV2 TSPAN32 TXNIP UBE2D3 UBE2H UCP2 USP18 USP3 UTRN YTHDF3 ZBP1 ZFC3H1 ZMYM5 ZYG11B
